Organism: Homo sapiens
Source: Harmonizome dataset LINCS L1000 CMAP CRISPR Knockout Consensus Signatures
Set type: gene perturbation
Association: gene-gene associations by differential expression of gene A following perturbation of gene B
Measurement: gene expression by L1000 assay

Increased expression (250):
HERPUD1, CHAC1, KRT14, MX1, IFI27, TFPI2, SCNN1A, WASHC4, APOD, LGALS3BP, LAMB3, IFI44L, IFIT1, INAVA, KRT7, TNFRSF10B, GNAS, SLPI, MGLL, KLF6, ISG15, ANKRD11, VLDLR, ZMAT3, AMOTL2,
CEACAM1, HSPA1A, LAMC2, CPM, ACSL1, CDKN1A, HMOX1, G0S2, NVL, INHBA, IFI6, AKR1C2, OAS3, MT1M, OAS1, COL9A2, BRD4, PKD1P1, PLAAT3, TRIM22, CALML5, NEFH, SCGB2A1, AQP3, DSP,
ATF4, KLK11, ALDH1A3, KDM5D, DEGS1, IRF7, EPS8L2, GABRP, CCN2, JPT2, RFTN1, TSPYL5, DEFB1, MFAP3L, KLK10, NPIPA1, FLRT3, ZNF281, TUBB2B, AMIGO2, GPX7, MET, S100P, SCGB2A2, LRRFIP1,
FN1, PMEPA1, CRISPLD2, OAS2, DYNLL1, SERPINB2, CRYAB, LIF, ANXA3, ANO1, MYH10, CDA, WSB1, CHD9, GULP1, ATF3, RRBP1, KRT5, POSTN, AOPEP, HSPB8, THOC2, ASS1, RPS4Y1, CTH,
SCGB1D2, SCG5, IRS2, RBMS1, FGFR1, XAF1, DUSP4, DDX21, TACSTD2, IFIT3, HBEGF, TACC2, TNIP1, RBM34, MICAL1, KLK5, FBXW7, SPRED2, TNFSF10, IFI44, FOSB, LAMP3, MMP7, COL16A1, HERC6,
PELI1, SETBP1, CX3CL1, SLC7A5, OSBPL9, WBP4, RRAGC, TAP1, CAPN2, HOXB6, RET, LCN2, TAOK3, IER5, TXLNA, ELF3, RBM47, TGFA, CTSZ, STXBP2, KRT17, KCNJ16, ADAR, CNPY3, GAB2,
AKAP8, CEACAM6, MAST4, EIF1AY, NFKBIA, MVP, PSMB8, STAT1, NEFM, CAV2, NBPF10, PDZK1IP1, ISG20, REEP1, PPP1R15A, TIPARP, S100A11, USP47, NINL, SP100, PIEZO2, CCNA2, MID1IP1, POLR2D, DNAJB2,
MALL, HERC5, YBX3, UBE2L6, SFTPB, EIF6, EGFL6, GARS1, WWC1, LIMCH1, USP18, PABPC4, TTC39A, NAV2, ADCY9, OGDHL, SASH1, LUM, PRKD2, TNFAIP3, JUP, TGM2, ASNS, KDM5A, HLA-B,
PKP1, ZC3HAV1, NPC1, JMJD6, ANK3, CYB5R2, DDAH1, PXDN, CUEDC1, MAP1B, MYC, GABARAPL1, DNAJA1, SEC62, HOXB7, MICAL2, SCUBE2, ATP6V0A4, IGF2R, SYNJ2, CRCT1, FBLN5, PPFIBP1, ATP2A2, EPHA2,
ABTB2, LPP, MCM2, IGSF3, ECM1, TARS1, AZU1, SAMD9, BICD2, RRAD, TRPM4, SLC38A2, WWC2, WASL, KANK1, TNS1, RAPGEF2, SLC43A3, ZFP36, OXTR, OSBPL2, NFIB, DCN, VEGFA, SLC38A1

Decreased expression (249):
LYZ, TIMM22, FGFR3, RNASE1, S100A8, CHN1, GLUL, CLU, CLCA1, CPVL, NTS, IGFBP2, PTGS2, BMP4, FIS1, SPINK4, AKR7A2, HBB, REG3A, TMEM14B, PLA2G2A, LGALS4, FCGBP, CPA3, SELENBP1,
DEFA5, S100A9, RPA3, ITGAE, SERPINE2, SELENOP, AKR1B10, TNNT1, PPA2, TMEM158, KLRB1, MAD2L1, ADH5, REG1A, TMT1A, MUC2, COMMD10, SDC2, CLIC2, ROBO1, SSBP2, PRKAR2B, TFF1, ITGA4, SNCA,
CYB5A, DCXR, CASP1, PLEKHF2, BAMBI, LGALS1, DEFA6, CD300A, GPX2, ADH1C, CA9, FGL2, PPP1R3C, CDKN3, METRN, HILPDA, TFF3, COPS4, KRT20, PTTG1, CLEC10A, RANBP1, FCGR2B, COMMD8, SRGN,
OLFM4, CST3, TOX3, NUSAP1, TRAPPC2L, NRGN, ENPP2, CHI3L1, IFI30, CD69, CDCA4, MBOAT7, MS4A4A, TMEM14A, APOBEC3G, CENPX, ADAMDEC1, PFDN5, MAT2B, CD36, CHN2, ADD3, GCA, CYBRD1, SLC6A8,
MCTP1, ATG5, VCAM1, BIRC5, CETN2, LGALS13, DUT, FABP1, PTGER4, HHEX, NETO2, VSIG4, TCEAL1, SDHAF3, ITGB3BP, TSPAN6, BEX3, ZBTB18, FAM162A, MMP12, EVI2A, PON2, DLGAP5, CAPZA2, REG1B,
TMEM38B, HMGN4, EIF5, AKR7A3, GNG10, NMU, HLA-DOB, ECI2, APOC2, PRKACB, TFPI, METTL5, RNASE6, LSM3, FBL, DNASE1L3, SIVA1, AKR1C3, PAK1, LSM2, MYCL, BCL2A1, MCUB, PKIG, SLC44A4,
CPQ, ATP5MJ, ZNF226, MOCS2, HADHA, GBE1, GSTO1, MRPS7, FPR1, CSTA, DPM3, MED28, SF3B5, SLC4A4, RAB32, PBK, CD48, UGT2B15, TRAPPC3, NDUFB6, H2AC25, TNC, LY96, POLE2, GRB7,
TMEM50B, PSMB3, SLC16A1, CLEC4A, DCK, NHERF1, ELP5, RBX1, PCK1, CIB1, LSM5, AIF1, ARL3, MRPS30, MRPL40, H1-2, NPL, ADORA2B, DMBT1, BASP1, FCER1A, TSPAN5, SERPINB6, THOC7, SETMAR,
ALDH1A1, LRIG1, THAP12, TST, MSMO1, TYROBP, EIF4E, GJA1, TPGS2, IGSF6, NQO1, SUMO3, C1QTNF3, NSL1, TP53TG1, CRIP2, UQCR11, METAP1, POP7, TMEM106C, ANPEP, NDUFB5, TIMM8B, C1orf54, SAP30,
ASPH, RPS5, ACYP2, TFDP2, SULT1B1, PIN1, SKIC8, EMP3, CTNNB1, CAMK2N1, CCDC85B, NPM3, HCK, MGST3, POT1, PPP2R5C, DNAJC15, GCLC, NDUFA5, GSTA1, F2RL1, DCPH1, EFHC2, PLEK

Gene set: CTF1
cardiotrophin 1. The protein encoded by this gene is a secreted cytokine that induces cardiac myocyte hypertrophy in vitro. It has been shown to bind and activate the ILST/gp130 receoptor. Two transcript variants encoding different isoforms have been found for this gene. [provided by RefSeq, Dec 2008] (NCBI Entrez Gene Database, 1489)
Link: https://ncbi.nlm.nih.gov/gene/1489
